Organism: Homo sapiens
Source: Enrichr library LINCS L1000 Chem Pert
Set type: genes differentially expressed after treatment with a drug or compound
Resource: https://clue.io/

Up-regulated or higher (64):
- ADCK2 (aarF domain containing kinase 2)
- ADK (adenosine kinase)
- AKAP13 (A-kinase anchoring protein 13)
- ANK1 (ankyrin 1)
- AP3D1 (adaptor related protein complex 3 subunit delta 1)
- APBB2 (amyloid beta precursor protein binding family B member 2)
- ARHGEF16 (Rho guanine nucleotide exchange factor 16)
- ATP6V0E1 (ATPase H+ transporting V0 subunit e1)
- BCR (BCR activator of RhoGEF and GTPase)
- BHMT (betaine--homocysteine S-methyltransferase)
- BLM (BLM RecQ like helicase)
- BLZF1 (basic leucine zipper nuclear factor 1)
- BRCA2 (BRCA2 DNA repair associated)
- CDC42 (cell division cycle 42)
- CHD8 (chromodomain helicase DNA binding protein 8)
- CIB2 (calcium and integrin binding family member 2)
- COX7C (cytochrome c oxidase subunit 7C)
- CREB1 (cAMP responsive element binding protein 1)
- CTTN (cortactin)
- CYP2R1 (cytochrome P450 family 2 subfamily R member 1)
- ELK1 (ETS transcription factor ELK1)
- EPS8 (EGFR pathway substrate 8, signaling adaptor)
- FAM234B (family with sequence similarity 234 member B)
- FBXW10B (F-box and WD repeat domain containing 10B)
- GGA2 (golgi associated, gamma adaptin ear containing, ARF binding protein 2)
- GRK5 (G protein-coupled receptor kinase 5)
- GYG2 (glycogenin 2)
- IFNA2 (interferon alpha 2)
- IMPG1 (interphotoreceptor matrix proteoglycan 1)
- ITGB3 (integrin subunit beta 3)
- KNG1 (kininogen 1)
- LHX1 (LIM homeobox 1)
- MAOB (monoamine oxidase B)
- NPBWR2 (neuropeptides B and W receptor 2)
- NR2F6 (nuclear receptor subfamily 2 group F member 6)
- NUP188 (nucleoporin 188)
- NUSAP1 (nucleolar and spindle associated protein 1)
- PGRMC1 (progesterone receptor membrane component 1)
- PMP22 (peripheral myelin protein 22)
- PMPCA (peptidase, mitochondrial processing subunit alpha)
- PNLIPRP2 (pancreatic lipase related protein 2 (gene/pseudogene))
- POLR1HASP (POLR1H antisense, pseudogene)
- PRY (PTPN13 like Y-linked)
- PUM2 (pumilio RNA binding family member 2)
- RARB (retinoic acid receptor beta)
- SEC61A2 (SEC61 translocon subunit alpha 2)
- SIGLEC8 (sialic acid binding Ig like lectin 8)
- SNTB2 (syntrophin beta 2)
- SPICE1 (spindle and centriole associated protein 1)
- ST3GAL6 (ST3 beta-galactoside alpha-2,3-sialyltransferase 6)
- TM2D3 (TM2 domain containing 3)
- TRAM2 (translocation associated membrane protein 2)
- UMPS (uridine monophosphate synthetase)
- VPS26C (VPS26 endosomal protein sorting factor C)
- ZNF83 (zinc finger protein 83)
- ZNF839 (zinc finger protein 839)
- ZNF84 (zinc finger protein 84)
- ZNF862 (zinc finger protein 862)
- ZNF93 (zinc finger protein 93)
- ZNHIT1 (zinc finger HIT-type containing 1)
- ZNRF4 (zinc and ring finger 4)
- ZP2 (zona pellucida glycoprotein 2)
- ZPBP (zona pellucida binding protein)
- ZRSR2 (zinc finger CCCH-type, RNA binding motif and serine/arginine rich 2)

Down-regulated or lower (60):
NPHP4, TAF4, ENSA, HSF1, TRMT5, ALDH9A1, STUB1, HAB1, NCKAP1, CEP68, ZSWIM1, PGM1, TRIB1, NQO2, NFKBIE, CRTAP, GJD2, ABCG1, CAST, PUS7L, MAGOHB, CXCR4, RPA3, CYP2C9, REG1CP,
EPRS1, ACO2, JAG2, PRAF2, CLU, ANKRA2, ZSCAN5A, PLSCR2, CREBL2, NPC1, MIA2, TBC1D1, FBXO21, RELB, CHI3L1, PAFAH1B3, GATA2, ALDOA, CLEC1B, C3, ACKR2, UBE2L6, GJB3, KIAA0509, ATF4,
UFM1, CYP4A11, ASCC3, ELAC2, DDR1, OGFRL1, EI24, P2RY2, LOXL1, ARFGAP1

Gene list: CPC005 A549 6H-dibutyryl-camp, sodium salt-10.0
